# A549 PF-573228 100NM 24H

Organism: Homo sapiens
Source: Enrichr library Sciplex Drug Perturbation Signatures 2025
Set type: genes differentially expressed after treatment with a drug or compound
Resource: https://jaspar.elixir.no/

Up-regulated or higher (500):
AAGAB, ABCC1, ABCC2, ABL1, ABTB3, ACTG1, ACTN1, ACTR10, ADAM10, ADGRE5, ADNP, AFF4, AGPS, AGR2, AGTPBP1, AHNAK2, AKR1B10, AKR1C2, AKR1C3, ALDH1A1, ALDH3A1, ALG5, AMBRA1, ANAPC16, ANO6,
ANTXR1, AP2B1, ARHGAP21, ARHGAP24, ARHGDIA, ARID1A, ARPC2, ASAP1, ASCC1, ASCC2, ATAD2, ATAD5, ATG4C, ATL2, ATP2A2, ATP5MC3, ATP5MK, ATRAID, ATRX, ATXN3, AURKA, B4GALT5, BASP1, BAZ2A, BBS4,
BBX, BCAR3, BCL9L, BCOR, BFAR, BICD1, BMP6, BMS1, BRCA1, BRD10, BTBD1, BTBD7, BTRC, CACYBP, CAMK2D, CAND1, CBX5, CCDC137, CCDC150, CCDC34, CCDC88A, CCNB1IP1, CCND1, CDK10, CEACAM6,
CELSR1, CEMIP2, CENPE, CENPF, CENPP, CEP350, CFAP44, CFAP97, CHAF1A, CHCHD3, CHST3, CLIP1, CLMN, CLTC, CMC1, CMIP, CMTM7, CMTM8, CNKSR3, CNTRL, COL4A4, COL4A6, COL5A2, COP1, COPE,
CPLX2, CPNE3, CRTC3, CRYBG3, CST3, CTNNA2, CTSS, CUL3, CYP24A1, CYRIB, DBF4B, DCAF7, DDRGK1, DDTL, DDX52, DENND1A, DENND5B, DGKD, DHX29, DIAPH1, DIAPH3, DIMT1, DNAJC22, DNMT1, DOCK7,
DRAP1, DSPP, DTL, DTNB, DYNC2I2, EFL1, EIF3H, EIF4A1, EIF4B, EIF4G1, EMC10, EMC3, EMP2, ENAH, EPB41, EPB41L1, EPRS1, EPS8, ESYT1, ESYT2, FADS2, FAM168B, FAM193A, FANCA, FBXW11,
FDPS, FGD4, FIGN, FKBP4, FLNA, FLNB, FN1, FOXJ3, FOXP1, FOXRED2, FTH1, FTL, FUS, GABRB3, GAK, GANAB, GAPDH, GAS2L3, GCLM, GDNF, GLI2, GLS2, GMEB1, GON4L, GPC6,
GPS2, GPX2, GPX3, GSTP1, GTF2A2, H1-3, HACD3, HDAC3, HEATR1, HECW1, HERC4, HIPK3, HNRNPL, HOOK3, HSPA5, HSPA8, HSPBP1, HUWE1, IARS1, IGF1R, IGFBP4, ILF3, INTS1, IP6K2, IPMK,
ITCH, ITFG1, ITSN2, IWS1, KANK1, KAT6A, KDM5A, KHDC4, KIF18A, KIF5B, KMT5A, KNTC1, KRT18, KRT8, KRT81, KTN1, KYNU, LAMA4, LAMP1, LANCL1, LATS1, LATS2, LCOR, LMAN1, LMAN2,
LMBRD1, LRCH3, LRRC23, LRRC59, LRRC8B, LSM14A, LYN, MACF1, MAGED1, MAGT1, MAML3, MAP3K13, MAP3K15, MAP4, MAP4K4, MAP7, MAP7D1, MAPKAP1, MBNL1, MCM8, MDN1, MEGF8, MEGF9, METTL8, METTL9,
MIOS, MIS18BP1, MKI67, MKLN1, MRPL13, MYEOV, MYO10, MYOF, NAP1L4, NAV1, NCKAP1, NDUFA2, NDUFA9, NECTIN2, NEDD4L, NFATC3, NLN, NME1, NOTCH3, NPTN, NRIP1, NSD2, NSRP1, NUCKS1, NUDC,
NUP155, NUP62, NUSAP1, OAZ1, ORAI2, ORC3, OXSR1, PA2G4, PABPC1, PACS1, PACSIN2, PARD3, PARN, PBX3, PCBP2, PCNA, PDE4B, PFKFB3, PFKP, PGAP2, PGM1, PHB2, PHTF2, PIAS1, PIF1,
PIR, PITPNB, PITPNM2, PKM, PLXND1, PMEPA1, PNISR, POGLUT1, POLE, POLE2, POLK, POLR1D, PON2, POTEF, PPFIA1, PPM1B, PPP3CC, PPP4R3B, PRELID2, PRKAR2A, PRKDC, PRP4K, PRPF31, PRPF4, PRPF40A,
PRR11, PRR14L, PRRC2B, PRRC2C, PRSS23, PSMB3, PSMC1, PSME4, PTBP2, PTGES3, PTMS, PTOV1, PTPN9, PUM3, PYGO1, QARS1, QKI, QSER1, R3HDM1, RAB10, RAB33B, RAD51B, RAD54L2, RAI14, RARS1,
RBM47, RDH11, RECQL, RFWD3, RHOBTB1, RNF217, RNGTT, RORA, RPL11, RPL12, RPL15, RPL19, RPL23, RPL26, RPL27A, RPL31, RPL37, RPL37A, RPL7A, RPLP0, RPLP1, RPLP2, RPS13, RPS17, RPS2,
RPS24, RTN4, RUVBL2, S100A10, S100A4, SCAF11, SCAF8, SEC61A1, SELENOI, SEPHS1, SEPTIN9, SET, SETD2, SGMS1, SH3GL1, SH3PXD2A, SIDT1, SIPA1L3, SLC12A2, SLC1A5, SLC2A13, SLC31A1, SLC35B4, SLC38A6, SLC3A2,
SLC41A2, SLC44A3, SLC7A6, SLIT3, SMAD3, SMARCB1, SMC6, SMCHD1, SMG5, SNRNP70, SNRPB, SNRPD3, SNX1, SNX17, SPCS1, SPNS1, SPTAN1, SRBD1, SRC, SRP54, SRPK2, STAT3, STAT6, STAU1, STK24,
SUPT20H, SYNCRIP, TANGO6, TBC1D4, TBCA, TBK1, TCEA1, TEAD1, TENT5A, TESC, TFG, TGFB1, TGOLN2, TIMCC, TK1, TKT, TLK1, TM9SF4, TMCC1, TMED3, TMEM41B, TMPO, TMSB10, TNFAIP8, TOB1,
TOM1L2, TOP2A, TPI1, TPM3, TRAM1, TTC28, TTC39C, TTI1, TUBB, TXLNG, U2SURP, UBA1, UBE2R2, UBL4A, UQCRC1, USP1, USP22, USP42, USP6NL, UVRAG, VGLL4, VPS13A, VPS35, WASL, WDR41,
WIPF1, WNK1, WRN, XPO1, XPO6, XPR1, XRCC5, XRCC6, YAF2, YWHAB, ZBTB20, ZC3H8, ZC3HAV1, ZCCHC7, ZDHHC12, ZEB1, ZFAT, ZFC3H1, ZNF106, ZNF235, ZNF367, ZNF398, ZNF609, ZNF680, ZNF75A

Down-regulated or lower (500):
TRIO, TMED10, UBE2L3, SAE1, NEDD4, MLPH, PIKFYVE, PSMD5, MYH9, EEA1, PTBP3, GRB2, STXBP1, GPRC5A, KIFC3, CANX, SLC22A3, PCCA, NTN4, KIF1B, BAIAP2L1, RFX7, TLN1, RSPO3, HDAC8,
TMEM117, FRYL, HELZ, SHANK2, LRP5, DDX6, XIAP, DPP8, TPM4, HIF1A, CSDE1, CDK12, CAAP1, CD46, HIPK2, ABCC3, LRRK2, WWOX, MTDH, SH3RF1, CLASP1, ZNF787, NFX1, VSIG10, ITFG2,
FNDC3A, PLA2G4A, LETM1, AKAP12, GAA, CAPZB, PDE7B, CUX1, HERC1, MUSK, UHRF2, SMARCC1, PRPF8, PCGF5, PAPPA, HNRNPM, PLD5, ZDHHC13, DAPK1, LYRM4, RPS6, ABCC4, CNKSR2, ARHGEF3, SCARB1,
LIN28B, USP8, SCAI, RERE, TXNRD1, ABHD18, MYADM, CNOT10, DDX46, MUC5B, PITPNA, RSPRY1, LRRFIP1, LTBP1, INSR, TMOD3, CYB5B, RASEF, GPRIN3, TPT1, ASH1L, PLEKHA5, PDZD8, ERC1, SREBF2,
UBE2D2, PHF20, YIPF5, YIPF4, GPR39, CA12, TM4SF4, ANK3, POC1B, AP2A2, PICALM, ASXL1, KLF5, BSG, REPS1, PCDH9, FGL1, PDIA4, N4BP2L2, COX4I1, CNTN1, PHC3, IKBIP, ZFP64, CTSD,
PPIB, EPB41L4A, SUPT5H, TCF7L2, TTC7A, TARBP1, GMDS, CSNK2A2, YIF1B, LRPPRC, BMPR1A, VIM, PDIA6, NRP1, SCN8A, AFF1, PDE4D, TBL1X, VKORC1L1, EIF3A, RRBP1, KLF3, KIAA0232, SLC25A43, ARHGEF11,
TRIM9, RABGAP1, ADGRL2, TNFRSF1A, PTP4A1, NRCAM, ARHGAP11B, GNAQ, LGR4, IKBKB, UBE2H, PFN1, CRIM1, CLIP2, UNC13A, CP, SLC11A2, SUMF1, FAF1, EYA4, NINL, PRICKLE2, CNNM1, PHGDH, PLD3,
USP9X, PATJ, CAMSAP2, USP32, TP63, VPS54, ZMYND8, UBE3A, PTPRJ, STOX2, DIP2B, NEB, SYNJ2, LPP, SAP30BP, PBX1, ADCY9, FAM13A, TMC5, UNC13B, PIP5K1A, TRIP12, NFAT5, GTF2IRD1, VMP1,
TGFBI, TMEM39A, SHTN1, SCD, GPCPD1, MGLL, RPL7L1, PRKAG2, EXT2, MAP3K2, NEBL, USP33, SNTB2, EGFR, KIAA0319, LRRK1, SPRED2, STARD7, SNX14, TCF12, MSH3, VCAN, KCNJ14, TNRC18, NT5C3A,
MTUS1, ZNF644, USP34, PI4KA, LAMB1, UBE3C, THSD4, SPAG9, RPTOR, SUCLG2, PER2, RPH3AL, ANXA1, KPNA4, SOS1, H3-3B, DYNC1LI2, SELENOS, KIF3C, PCNX2, ZFX, HP1BP3, ST6GAL2, ELP3, GOSR1,
KIAA0319L, PCSK5, MYH10, GOLGA4, SAMD4A, LMTK2, ABL2, RRP36, FCGBP, PDLIM5, PHLPP1, FBXO42, TM4SF1, FAM222B, LMBR1, TXNDC15, TBC1D14, ROBO1, GPATCH8, HDLBP, EIF2S3, MIA2, RNF170, KIFAP3, SOAT1,
PLOD1, TNFRSF10B, FKBP9, JPT1, FAT1, PPCDC, JMJD1C, SFXN5, SEZ6L2, NRG1, TPM2, KIAA1671, PROSER3, AKAP13, GOLGB1, TFPI, UGP2, SHLD2, ABTB2, SMAD6, LITAF, SETBP1, RIOK3, PCLO, PPP4R3A,
SERINC5, MON2, HMG20A, LPGAT1, JARID2, BIRC6, EML4, VPS13C, LARP1B, RAB11FIP3, NEIL3, ETV6, TTC19, MSI2, ROCK2, EGLN1, MUC5AC, DENND5A, MFHAS1, ARHGAP12, SPATA6L, FGD6, PARD3B, ELF2, CPLANE1,
EIF3K, ELMO1, ELL2, PRKCA, ZXDC, AQR, DSCAML1, ARL15, UBE2E2, NQO1, COX7A2, MLLT3, GBE1, MYO18A, WWTR1, BCL2L1, AOPEP, NR4A1, RBM20, ANKRD17, CHKA, GALM, SERPINE1, UBASH3B, DENND4A,
NTS, LRP10, DCBLD2, HSPD1, DDX56, SEPTIN11, TSPAN14, RGS3, SYMPK, COL4A5, ERC2, AK1, SRRM2, POFUT3, SLTM, BRCC3, PTGR1, KLF6, ATE1, MYO1D, LARS1, RNF213, PPP1R12B, CLINT1, RBFOX3,
HSPA9, CASK, OPHN1, CHD7, DOCK9, TNS3, RPL8, SHLD1, DNMT3A, ECI1, COPA, GSR, MED13, NAA25, COPS3, PSIP1, PRG2, ZDHHC17, ANKIB1, SH3D19, FNDC3B, TMEM123, GTF3C2, PTPRG, KDELR1,
BMPR1B, LRP8, ANXA2, CALD1, RNF19A, RBFOX2, REEP5, RBM33, GFPT1, ZNF207, CCDC6, BRD4, PAN3, RCOR3, PIK3C2B, SMOC1, MTCL1, GNAS, LETMD1, DPYD, HGD, UTRN, HIP1, RBL2, SLC23A1,
RBM39, ITGB5, RNF145, DIS3L2, TDRD3, RAPH1, PPARG, WASF2, CDC42BPB, PLCB4, NIN, CNTNAP3B, FHIT, DOCK5, POLA1, FBXW7, SLC38A9, GCC2, CBFA2T2, ITSN1, EIF4G3, FHL2, RHPN2, ARHGAP5, ASPH,
PSD3, COMT, NFATC2IP, ENO1, CDR2, NCOA1, UBAP2, MAP3K8, FILIP1, MPG, ALCAM, THSD7A, ATP9A, LIPH, RNF149, FAM161A, CSGALNACT1, IMMP2L, ACLY, DNAJC10, CHD6, MRTFA, FMNL2, FAM107B, GTF2F2,
GCLC, PDE8A, FBXL17, RBM26, VPS36, ATF6, ALDH3A2, ARID1B, SESTD1, FGB, CDC42SE2, SLC25A13, RPS28, HIBADH, FANCL, APP, ALDH3B1, PLOD2, RBMS2, CNNM2, CNOT2, ZZEF1, AGAP1, ARFGAP3, PLPP1
